Organism: Mus musculus
Source: Enrichr library HDSigDB Mouse 2021
Set type: gene signatures collected for Huntington's disease research
Resource: https://www.hdinhd.org/

Genes (425):
Abat, Actb, Actn2, Adarb2, Adcy3, Adcy5, Adgrb1, Adgrb2, Adgrl3, Aff4, Ahcyl1, Ahi1, Akap9, Alcam, Alk, Ankib1, Ankrd11, Ankrd33b, Ap2b1, Arel1, Arhgap10, Arhgap20, Arhgap32, Arhgef3, Arl3,
Arpp19, Atf6, Atp2a2, Atp2b1, Atp2c1, Atp6v0b, Atp8a1, Atxn1, Bach2, Baiap2, Bbs9, Bcl11b, Bcr, Braf, Brinp1, Brk1, Bsn, Btaf1, C2cd5, Cacna2d3, Cacnb2, Cacng4, Cadm2, Calm2, Camk2a,
Camk2b, Camkv, Cap2, Carmil1, Cbl, Ccdc30, Ccser1, Cd47, Cdh11, Cdh9, Cdk17, Cdkl5, Celf1, Celf2, Celf5, Chn2, Chst11, Ckb, Clstn3, Clvs1, Cnksr2, Cnr1, Cntn5, Cntnap3, Col27a1,
Cpe, Cplx2, Cracdl, Csmd3, Cst3, Cttnbp2, Cyp46a1, Cyrib, Dab1, Dcaf6, Dclk1, Ddx50, Dennd1b, Deptor, Desi1, Dgkh, Dgkz, Diaph2, Dip2b, Dip2c, Dlg1, Dlgap2, Dock11, Dock3, Dpp10,
Dpp6, Drd1, Efr3b, Elapor1, Elmod1, Enox1, Epb41, Epha4, Epha7, Erbb4, Etnk1, Etv5, Ext1, Fgf14, Fnip2, Foxp1, Foxp2, Fras1, Frmd4b, Fubp1, Fus, Gabra2, Gabra4, Gabrg3, Gad1,
Gad2, Galnt13, Galnt17, Galntl6, Garem1, Gls, Gnal, Gnao1, Gng7, Golgb1, Gpatch8, Gpc6, Gphn, Gpm6b, Gpr137c, Gpr158, Gpr63, Gprin3, Grik2, Grin2a, Grm5, Gsg1l, Gsk3b, Hap1, Hdac9,
Hecw2, Herc1, Hip1r, Hivep2, Hnrnpdl, Homer1, Hs2st1, Hs3st4, Hs3st5, Hs6st2, Htr4, Inf2, Itpr1, Jph4, Kank3, Kcnab1, Kcnd2, Kcnk2, Kcnq5, Kctd1, Kctd16, Kirrel3, Kmt2a, Krit1, Lmo2,
Lmo4, Lmtk2, Lrba, Lrp6, Lrrc4c, Lrrk2, Lsamp, Lzts3, Macrod2, Man1a2, Map3k13, Mapk1, Mark1, Mark2, Mat2a, Mbnl2, Mdga2, Mdh1, Mecp2, Meis2, Mest, Micu1, Mmp16, Mpc1, Mtcl1,
Myo9a, Myt1l, N4bp2l1, Nbea, Ndrg4, Nebl, Necab1, Nedd4l, Negr1, Nell1, Neto1, Neto2, Nf1, Ngef, Nin, Nmnat2, Nnat, Nol4, Nos1ap, Npas2, Nptn, Nr4a1, Nrcam, Nrg1, Nrg3,
Nrxn3, Ntrk2, Ntrk3, Nyap2, Olfm3, Osbpl3, Osbpl8, Otof, Oxct1, Oxr1, P4ha1, Pak3, Pam, Pbx1, Pbx3, Pcbp3, Pcdh15, Pcdh17, Pcdh7, Pclo, Pcp4, Pcsk2, Pdcd4, Pde10a, Pde1b,
Pde4a, Pde4b, Pde4d, Pde7b, Pdzd2, Pdzd4, Peli2, Penk, Per1, Per2, Phactr1, Pitpnc1, Pja2, Pkig, Plcb1, Plcl1, Plcl2, Plcxd3, Plekha5, Plp1, Pmepa1, Pnisr, Ppm1l, Ppp1r1a, Ppp1r1b,
Ppp1r2, Ppp1r37, Ppp2r2a, Ppp3ca, Ppp4r4, Prkacb, Prkcb, Prkd1, Ptk2b, Ptk7, Ptpn5, Ptprg, Ptprm, Ptprn, Ptprs, R3hdm1, Rabgap1l, Ramp1, Ranbp2, Rap1gap, Rasgef1a, Rbfox1, Rbfox2, Rbm20, Rbm25,
Rbms3, Rcan2, Rgs11, Rgs20, Rgs7, Rgs7bp, Rgs9, Rhobtb2, Ric8b, Ripor2, Rmdn1, Rnf112, Rnf150, Robo2, Rock2, Rora, Rph3a, Rps6ka3, Runx1t1, Rxrg, Ryr1, Ryr3, Scn1a, Scn4b, Sec14l1,
Sema3e, Sema5b, Sema6d, Serpine2, Sez6, Sf3b1, Sfpq, Sgcd, Sh3rf3, Sik2, Sik3, Slc22a23, Slc22a3, Slc25a25, Slc2a13, Slc35f1, Slc44a1, Slc44a5, Slc4a4, Slc6a6, Slit3, Smc3, Snap25, Snx25, Sorbs2,
Sorcs1, Sorcs2, Sorl1, Sort1, Specc1, Speg, Spock2, Spon1, Spred1, Spred2, Srek1, Srgap1, Srsf5, Ssbp4, Stag1, Stox2, Strip2, Strn, Stxbp5, Stxbp5l, Syne1, Syt16, Syt6, Sytl5, Tac1,
Tacc1, Tbc1d8, Tcaf1, Tef, Tenm4, Tet2, Tgfa, Tial1, Tle4, Tll1, Tln2, Tmcc1, Tmem191, Tmod1, Tmtc2, Tnik, Tnrc6c, Tpm1, Trim9, Trio, Trpm3, Tsnax, Ttc19, Ttc3, Ttr,
Ttyh1, Ttyh3, Ubash3b, Ubl3, Ubn2, Ubr5, Unc13a, Unc5c, Unc5d, Upf3b, Usp28, Usp7, Utrn, Wasf1, Wipf3, Wscd2, Wwc1, Zbtb11, Zc3h12c, Zdhhc14, Zfyve28, Zmynd8, Znrf1, Zranb2, Zscan26

Set: Genes Down-Regulated In Foxp2/Olfm3-expressing Neurons Of zQ175DN Vs WT PMID32681824
Study: PMID:32681824
